CRIP3
Homo sapiens, Harmonizome dataset CM4AI KOLF21J CRISPRi Gene Perturbation Atlas

cysteine rich protein 3 (NCBI Entrez Gene Database, 401262)

Set type: gene perturbation
Association: gene-gene perturbation associations by differential expression of gene A following perturbation of gene B
Measurement: gene expression by RNA-seq

Increased expression (222):
VAX2, AKR7A3, GIPC3, CTSF, NR5A1, ARL5C, CDH17, GPR20, HSD3B7, KIAA2012, FUT3, SPOCK2, KCNK15, OR9Q1, ZNF837, GAL3ST2, TIE1, TNFRSF9, ACOX2, FGL2, TRIM55, NRSN1, GJB3, MUC5B, VSTM2A,
ZBTB42, SIRPB2, SIRPB1, CCNB3, SLC35G5, TXNDC8, RSPH6A, OR4F17, KLRK1, HBA1, DSG3, ACY3, HMX3, RSPH1, CPLX3, ATOH7, IL2RA, BFSP2, B3GNT6, SETSIP, GFAP, TTLL8, PTGER2, SLC9C2, TNFSF10,
RSPO3, SIGLEC9, CATSPERT, MYL4, IZUMO3, ACKR5, ELOVL3, SPATA31C2, NEURL3, IQCF1, IGSF22, WNT16, KL, LRRN4CL, TRPC7, DEFB108B, H1-6, SPMIP11, EPCIP, CIMIP7, C17orf113, AKAIN1, ODAPH, DIPK1C, FYB1,
IL16, TMEM119, SBK3, CFHR1, COX4I2, HTR6, VTN, MS4A4E, GPR55, SLC26A9, MEP1A, RAB41, PCDHA3, TIMD4, SAMD11, GLP2R, MYH13, TLR8, IL5, IL4, TUBA3E, CTRC, TRIM50, KRT3, TFAP2A,
ITGAD, CD248, OR7G2, PRSS55, TOPAZ1, DMTN, RAB40AL, VAV1, STMND1, DAPL1, NUTM2A, MAGEA9B, FERMT3, TPPP3, MR1, VWA3B, TEKT1, PKDREJ, F2RL3, GLT1D1, CAMK2B, ADAMDEC1, GLOD5, CXCR6, EGR2,
C11orf91, FATE1, AMN, EDN3, PFN4, HHIPL2, PSMA8, OPTC, CLEC2A, GAS2L2, ZNF487, CD22, LMX1A, ANXA2R, LY6G6C, SMCO3, OR52N5, BOLA2, CYP4A22, LVRN, PASD1, MAGEC3, POPDC2, PADI1, KCNK16,
RP1, OR4M2, STOML3, NYX, AKAP14, PPL, PDE6G, SLC4A2, LINC02983, SMIM30, RAB3D, DONSON, ADGRG3, FAM110D, CFAP45, NELL1, CYP4Z1, PRAM1, FNDC7, R3HDM2, KGD4, TANGO2, RPS25, TMED3, PPP2CA,
GMCL1, PCM1, PHETA2, PCDH19, NRXN2, LAYN, VSIG1, CDC5L, SLC25A11, LSM14B, SACS, MAGEH1, SCYL2, LSM12, SHISA7, ADGRB3, SCGB2B2, RAB34, NUTF2, ITPRIP, SORCS3, ERP29, DQX1, AMPD3, SCIN,
CD27, RND3, TRIB1, GPI, EXO1, WARS1, TMEM38A, PTOV1, ZNF793, CYTL1, MOB4, SEMA3F, MRPL1, INTS8, C6orf141, TAFA2, DBP, NT5M, AACS, SH3RF1, VTA1, SHMT1

Decreased expression (122):
LAMA4, H2BC8, COL18A1, ACSL5, GPRASP3, KLHL31, CDH9, DAND5, ACSM1, LRRC32, TMEM86B, TMEM132E, CLIC2, CAMK2A, CFAP52, ADAM29, TMEM88, IL17D, PRELP, CRYL1, THRSP, CXCL2, C5orf46, CARD18, CRYGN,
LRRD1, ERVFRD-1, KIF12, C6orf58, SMTNL1, PENK, OR4D1, GNGT2, C9orf43, EMILIN1, VWF, FAM209B, COL9A2, H3-7, FAM162B, C4orf51, RIN1, AP4S1, RHPN1, TEX9, TMEM278, NHLRC2, ERO1A, FBXW7, ADGRG6,
MAP4K1, GAK, DCDC2B, ZBTB35, INTS10, OXR1, ABI3, NWD2, DIABLO, PXDN, C9orf40, DDX39A, COMMD5, TMSB15A, POFUT1, GFRA1, DYM, ERCC6, PSMC3, CHMP3, INPP4B, PDSS2, DUSP23, SEM1, PLPP5,
MACROD2, ZNF732, LYRM9, ECI2, PFKFB3, ZMYM2, RELN, TNFRSF18, CALHM2, CPEB4, TENT5C, CFAP97, SPMIP3, IGSF6, EFNB1, SAPCD2, NRF1, LDB3, RCE1, SOX13, TSPYL1, GNG12, PITPNB, DENND1B, ARRDC1,
ATG2B, ATAD3A, UBE2G2, NKAIN4, FEN1, SLC35D1, MPRIP, POLR2D, BCL7C, SFT2D1, XPO1, TIMP1, ZNF652, SHISA9, VPS53, RTN4RL2, ZDHHC24, BICDL1, ZC2HC1A, MRPL48, DCAF16, POLN
